Organism: Homo sapiens
Source: Enrichr library RNAseq Automatic GEO Signatures Human
Set type: genes differentially expressed between conditions of a GEO RNA-seq study

Up-regulated or higher (250):
CYFIP1, MTHFD2, IGHMBP2, RPS27A, EIF3L, RPL23, STOML2, RPS23, TFRC, CD24, RPS7, RPL38, TFDP1, HK2, IL17RD, RPL28, RPL34, KDM1A, SRP14, MT-CO1, NREP, PNRC2, GSE1, MT-CO3, NPM1,
PEG10, RPS15, DYNC1H1, MT-CO2, SET, SHC1, HSP90AA1, KBTBD6, LDHA, CBS, SRSF5, RPL39, RPS21, MEST, RPL35A, CBX3, LOX, FLNA, PPFIA1, NOLC1, VCAN, HSPH1, RPL6, MT-ND6, MT-ND5,
HSPD1, GSS, NEK9, SLIT2, MT-CYB, RPL9P8, PPIA, ATP11C, EIF3D, FADD, RPS18, TXN, RPL13A, EIF5, RPL4, UBE3C, EIF4A2, GTF3A, NBEA, TPT1, CPT1A, RPS3, DUSP6, RPL36, RPL10,
MT-ND2, SPOCK1, RPL30, EEF2, ACSS2, NEFM, RPL29, RPS12, NUCLEOLIN, CHGA, AHCY, MIF, RPLP2, DLX1, RPL19, CCT7, TKT, RPL14, SND1, RPS14, HNRNPA3, RPS27, RPL27, RPL21, CTTN,
RPS4X, UQCRH, ILF3, RSL1D1, RPS10, RPS17, EEF1A1, ODC1, RPS29, NCOR2, RPS8, GIGYF1, HMGB1, PABPC1, NFATC4, RPL41, TFDP2, AC010970.2, RPS6, STX7, RPLP0, PKM, RPS3A, ENO1, DDX17,
CCDC88C, CALM1, RPL18, FNBP1L, RPL22, CNBP, CSDE1, RPL37, RRM1, PYGL, PLS3, ABCF2, XRCC6, PTMA, SLC16A1, ZNF217, RPS2, ATP2B1, MRPL21, UBE2H, MYCN, SPRY4, NQO1, EIF3B, RPS19,
LRRC8C, RPL3, FTH1, MT-ND1, MYH9, EEF1G, IPO5, RPS5, SMARCC1, CHKA, RPS15A, AGAP3, FHIP1B, PPP6R3, RPS16, LIPA, RPS24, RPL35, SSBP2, HSP90AB1, TUBB, RPL7A, SFRP1, RANBP1, CDC16,
LPIN1, TMSB4X, RPL10A, SIPA1L1, MT-ND4L, AKR1B1, U2SURP, RPL27A, RPSA, RACK1, MCM7, RPL13, SLCO4A1, STIM1, SERBP1, RPL8, RPL15, GNL3, CCND1, COL1A2, HNRNPA1, NPTXR, RPL37A, NUP205, NIPSNAP1,
KRAS, PTPRG, RPS13, NDUFS8, RPL11, PLCG1, RPL32, RPL31, RPL26, CDH2, RPL18A, MTPN, TTC3, CUL4A, RPS2P5, EIF4G1, KCNAB2, MT-ND3, MT-ND4, RPL5, RPS11, CCT8, UNG, EEF1B2, FKBP1A,
STX16, COL18A1, RPL36A, MDK, RPL24, EPHB4, ETFRF1, KIF5C, JPT2, ST13, RPL17, CCNL2, C11orf24, RPL7, KDM5C, RRM2, E2F6, RPLP1, LRPPRC, RPL12, TOMM34, KMT5B, MT-ATP6, LRP5, AK2

Down-regulated or lower (250):
NNT, PHLPP1, ADCYAP1R1, DOCK10, NRXN2, CENPF, B2M, KIF21B, APLP1, MYO5A, RAB6A, DST, KPNA2, OLIG2, CALM3, GLUL, RAB8B, ZEB2, SDCBP, XYLT1, HMGCS1, CBL, PTN, ARCN1, TMBIM6,
TUBA1A, MKI67, SERPINE2, PCDH17, H1-0, TMOD2, ADGRV1, TJP1, JUN, JAG1, PDE4DIP, SPARC, PSAP, TRIM9, RHOBTB3, TRIB2, OLIG1, COTL1, MAML2, ABAT, TUBB2A, TRAF4, SOX8, MAP3K1, ADAM9,
ARHGEF40, PIK3R1, CKB, ENC1, ZNF704, PTGFRN, PTPRZ1, CNTN1, SASH1, POLR2A, YWHAE, SV2A, SLC1A3, ARHGAP33, PHLDB1, EPN2, SIRT2, METRN, LNPK, GRIK3, NLGN4X, TRIO, GNB4, TYRO3, CPXM1,
PBX3, CSPG4, FGFBP3, PHLDA1, RTN4, NOVA1, LDHB, FYN, SOX9, VANGL2, SEZ6L, PIEZO1, GNAO1, INKA2, KIF1A, LAPTM4B, TUBA1B, MTSS2, ASAP1, IL6ST, AMOT, APLP2, SEPTIN3, EPB41L2, GPC1,
AGRN, IGFBP5, PEG3, ADD2, PEA15, JAM3, RAB31, PSD3, ZNF532, USP22, LRIG1, MLLT11, SPTBN1, HMGA1, SPTAN1, RDX, SH3BGRL, CHST11, SH3PXD2B, AGAP1, TAGLN2, SCD5, DDR1, PAFAH1B1, RNF157,
OLFM1, FAT3, MAP1B, SHC3, PIMREG, NLGN2, ATP2B4, HLA-A, POU3F2, MAP1A, HIP1, NAV1, CAMSAP2, PRCP, CADM4, DDAH1, MMP16, LAMC1, NES, RUFY3, SERINC5, ADGRG1, ADGRB1, FXYD6, NCAM1,
MTSS1, CACNG4, CBX5, CFL1, AKAP12, CHST3, AMOTL1, SORT1, MPRIP, C1orf21, SOX2, UNC13A, PCDHGC3, FEZ1, EXTL3, MARCKS, TAOK1, PREX1, NLRP1, DCC, BASP1, LEPROTL1, NF1, PHF19, TNC,
CCDC80, DBI, NECTIN1, AP2B1, WSCD1, TOP2A, PTPRT, CLTC, KLHDC8A, ASPM, COLGALT2, QKI, DCHS1, NR2F1, SYT11, GLUD1, ITGAV, COL6A1, CANX, SEMA6A, BCAN, AGO2, CADM1, ITPRID2, ABHD2,
HES6, SCD, PRPF8, LIFR, REV3L, FABP7, APC, CHD7, VIM, EEF1A2, CTSB, INPPL1, TIMP2, DCLK2, PRKCA, ARHGAP35, CPE, MPZL1, MBIP, DPYSL2, CD99, TCF12, ASAH1, ANXA5, MAP2,
NOTCH1, SESN3, SDC3, CDC42SE1, RASSF2, MFGE8, TUBB2B, SARAF, FAM219A, TNFRSF21, ID4, ALCAM, KMT2A, MAGED2, RNF144A, MYH10, CELF2, GPM6B, LSAMP, FHL1, PDLIM5, NCALD, SCRN1, TANC2, CELSR2

Gene set: Modes Prc2 Elicit H3K27M GSE118954 1
Study: GSE118954
